# Perturb_17000_KD_GLI1_SRP347514

Organism: Homo sapiens
Source: Harmonizome dataset PerturbAtlas Signatures of Differentially Expressed Genes for Gene Perturbations
Set type: gene perturbation
Association: gene-gene perturbation associations by differential expression of gene A following perturbation of gene B
Measurement: gene expression by RNA-seq

KD perturbation targeting GLI1 in T HESC cell line (Study accession: SRP347514) (PerturbAtlas)

Decreased expression (3):
- PLLP (plasmolipin)
- MED31 (mediator complex subunit 31)
- PHYKPL (5-phosphohydroxy-L-lysine phospho-lyase)
